# flunarizine-7252

Organism: Homo sapiens
Source: Harmonizome dataset CMAP Signatures of Differentially Expressed Genes for Small Molecules
Set type: small molecule perturbation
Association: gene-small molecule associations by differential expression of gene following small molecule perturbation
Measurement: gene expression by microarray

Increased expression (96):
- ABCC3 (ATP binding cassette subfamily C member 3)
- AKR1C1 (aldo-keto reductase family 1 member C1)
- ANKRA2 (ankyrin repeat family A member 2)
- ANTKMT (adenine nucleotide translocase lysine methyltransferase)
- ARID5A (AT-rich interaction domain 5A)
- ASPSCR1 (ASPSCR1 tether for SLC2A4, UBX domain containing)
- ATXN3 (ataxin 3)
- B9D1 (B9 domain containing 1)
- C10orf88 (chromosome 10 open reading frame 88)
- CASP1 (caspase 1)
- CATSPERZ (catsper channel auxiliary subunit zeta)
- CDC42BPA (CDC42 binding protein kinase alpha)
- CEACAM6 (CEA cell adhesion molecule 6)
- CHM (CHM Rab escort protein)
- CHST8 (carbohydrate sulfotransferase 8)
- CLEC2B (C-type lectin domain family 2 member B)
- DHODH (dihydroorotate dehydrogenase (quinone))
- DIPK1A (divergent protein kinase domain 1A)
- DUSP10 (dual specificity phosphatase 10)
- EDIL3 (EGF like and discoidin domains 3)
- EGF (epidermal growth factor)
- EPHB2 (EPH receptor B2)
- FAM131B (family with sequence similarity 131 member B)
- FLOT2 (flotillin 2)
- FLT1 (fms related receptor tyrosine kinase 1)
- FXR2 (FMR1 autosomal homolog 2)
- GALK2 (galactokinase 2)
- GON4L (gon-4 like)
- GPATCH2L (G-patch domain containing 2 like)
- GRK2 (G protein-coupled receptor kinase 2)
- GSAP (gamma-secretase activating protein)
- GTPBP1 (GTP binding protein 1)
- HOXB2 (homeobox B2)
- IFIT2 (interferon induced protein with tetratricopeptide repeats 2)
- IKZF5 (IKAROS family zinc finger 5)
- ITM2B (integral membrane protein 2B)
- LDB1 (LIM domain binding 1)
- LRRK1 (leucine rich repeat kinase 1)
- LYPD1 (LY6/PLAUR domain containing 1)
- MBTD1 (mbt domain containing 1)
- MBTPS2 (membrane bound transcription factor peptidase, site 2)
- MED13L (mediator complex subunit 13L)
- MLLT10 (MLLT10 histone lysine methyltransferase DOT1L cofactor)
- NNT (nicotinamide nucleotide transhydrogenase)
- NRXN3 (neurexin 3)
- OASL (2'-5'-oligoadenylate synthetase like)
- PEX7 (peroxisomal biogenesis factor 7)
- PICALM (phosphatidylinositol binding clathrin assembly protein)
- PIDD1 (p53-induced death domain protein 1)
- PIP5K1A (phosphatidylinositol-4-phosphate 5-kinase type 1 alpha)
- PKD1 (polycystin 1, transient receptor potential channel interacting)
- PPP1R12B (protein phosphatase 1 regulatory subunit 12B)
- PPP1R9A (protein phosphatase 1 regulatory subunit 9A)
- PPP4R3B (protein phosphatase 4 regulatory subunit 3B)
- PRMT2 (protein arginine methyltransferase 2)
- QKI (QKI, KH domain containing RNA binding)
- RAB2A (RAB2A, member RAS oncogene family)
- RBMS2 (RNA binding motif single stranded interacting protein 2)
- RGS4 (regulator of G protein signaling 4)
- RNF125 (ring finger protein 125)
- RNF19B (ring finger protein 19B)
- RPAIN (RPA interacting protein)
- S100A3 (S100 calcium binding protein A3)
- SEMA5A (semaphorin 5A)
- SLC12A4 (solute carrier family 12 member 4)
- SLC1A4 (solute carrier family 1 member 4)
- SLC5A3 (solute carrier family 5 member 3)
- SNPH (syntaphilin)
- SPTAN1 (spectrin alpha, non-erythrocytic 1)
- ST3GAL5 (ST3 beta-galactoside alpha-2,3-sialyltransferase 5)
- STS (steroid sulfatase)
- STX6 (syntaxin 6)
- TAPBP (TAP binding protein)
- TCTN1 (tectonic family member 1)
- TFR2 (transferrin receptor 2)
- TIMM10B (translocase of inner mitochondrial membrane 10B)
- TJAP1 (tight junction associated protein 1)
- TK2 (thymidine kinase 2)
- TLK1 (tousled like kinase 1)
- TMEM242 (transmembrane protein 242)
- TMEM8B (transmembrane protein 8B)
- TOR1AIP1 (torsin 1A interacting protein 1)
- TRIM25 (tripartite motif containing 25)
- TRMT2A (tRNA methyltransferase 2A)
- TSFM (Ts translation elongation factor, mitochondrial)
- TUBG2 (tubulin gamma 2)
- ULBP2 (UL16 binding protein 2)
- USP24 (ubiquitin specific peptidase 24)
- VAMP2 (vesicle associated membrane protein 2)
- VDR (vitamin D receptor)
- VPS33A (VPS33A core subunit of CORVET and HOPS complexes)
- VPS41 (VPS41 subunit of HOPS complex)
- XIAP (X-linked inhibitor of apoptosis)
- ZBTB22 (zinc finger and BTB domain containing 22)
- ZNF200 (zinc finger protein 200)
- ZNF45 (zinc finger protein 45)

Decreased expression (99):
- ARHGAP45 (Rho GTPase activating protein 45)
- ARMC6 (armadillo repeat containing 6)
- ASS1 (argininosuccinate synthase 1)
- B3GAT3 (beta-1,3-glucuronyltransferase 3)
- BCAS4 (breast carcinoma amplified sequence 4)
- BRD1 (bromodomain containing 1)
- CDK5RAP2 (CDK5 regulatory subunit associated protein 2)
- CDKN1A (cyclin dependent kinase inhibitor 1A)
- CHKB (choline kinase beta)
- CHST2 (carbohydrate sulfotransferase 2)
- CILK1 (ciliogenesis associated kinase 1)
- CLCF1 (cardiotrophin like cytokine factor 1)
- CLDN3 (claudin 3)
- CLSPN (claspin)
- CRIP1 (cysteine rich protein 1)
- CTAGE9 (CTAGE family member 9)
- CUL9 (cullin 9)
- DGKZ (diacylglycerol kinase zeta)
- DHX38 (DEAH-box helicase 38)
- DHX57 (DExH-box helicase 57)
- DNAJB2 (DnaJ heat shock protein family (Hsp40) member B2)
- EDC3 (enhancer of mRNA decapping 3)
- EFNA1 (ephrin A1)
- EN1 (engrailed homeobox 1)
- ETV4 (ETS variant transcription factor 4)
- EXOC3 (exocyst complex component 3)
- FCGRT (Fc gamma receptor and transporter)
- FIRRM (FIGNL1 interacting regulator of recombination and mitosis)
- FKBPL (FKBP prolyl isomerase like)
- FLRT3 (fibronectin leucine rich transmembrane protein 3)
- FPGS (folylpolyglutamate synthase)
- FSD1 (fibronectin type III and SPRY domain containing 1)
- GAB2 (GRB2 associated binding protein 2)
- GCA (grancalcin)
- GLCE (glucuronic acid epimerase)
- GNAI1 (G protein subunit alpha i1)
- GTF3C5 (general transcription factor IIIC subunit 5)
- H2AC14 (H2A clustered histone 14)
- HOXC8 (homeobox C8)
- ID3 (inhibitor of DNA binding 3)
- IFT56 (intraflagellar transport 56)
- KLF11 (KLF transcription factor 11)
- KRI1 (KRI1 homolog)
- KYAT1 (kynurenine aminotransferase 1)
- L2HGDH (L-2-hydroxyglutarate dehydrogenase)
- LMBR1L (limb development membrane protein 1 like)
- LRP5 (LDL receptor related protein 5)
- MACROD1 (mono-ADP ribosylhydrolase 1)
- MAN2B2 (mannosidase alpha class 2B member 2)
- MEIS1 (Meis homeobox 1)
- METTL2B (methyltransferase 2B, tRNA N3-cytidine)
- MINDY3 (MINDY lysine 48 deubiquitinase 3)
- MMACHC (metabolism of cobalamin associated C)
- MPC1 (mitochondrial pyruvate carrier 1)
- MRPL2 (mitochondrial ribosomal protein L2)
- MTG1 (mitochondrial ribosome associated GTPase 1)
- MUL1 (mitochondrial E3 ubiquitin protein ligase 1)
- MYLK (myosin light chain kinase)
- NCAPH (non-SMC condensin I complex subunit H)
- NDE1 (nudE neurodevelopment protein 1)
- NRGN (neurogranin)
- NUDT2 (nudix hydrolase 2)
- OAS3 (2'-5'-oligoadenylate synthetase 3)
- ODF2 (outer dense fiber of sperm tails 2)
- PAQR4 (progestin and adipoQ receptor family member 4)
- PARD6A (par-6 family cell polarity regulator alpha)
- PEX26 (peroxisomal biogenesis factor 26)
- PI4KA (phosphatidylinositol 4-kinase alpha)
- PIGZ (phosphatidylinositol glycan anchor biosynthesis class Z (Gwada blood group))
- POLH (DNA polymerase eta)
- RGL2 (ral guanine nucleotide dissociation stimulator like 2)
- RNF121 (ring finger protein 121)
- RNF126P1 (ring finger protein 126 pseudogene 1)
- RNF25 (ring finger protein 25)
- RPAP2 (RNA polymerase II associated protein 2)
- RPGR (retinitis pigmentosa GTPase regulator)
- SESN1 (sestrin 1)
- SIK1 (salt inducible kinase 1)
- SLC12A7 (solute carrier family 12 member 7)
- SLC12A8 (solute carrier family 12 member 8)
- SLC2A6 (solute carrier family 2 member 6)
- SMARCAL1 (SNF2 related chromatin remodeling annealing helicase 1)
- SPATA7 (spermatogenesis associated 7)
- SREBF1 (sterol regulatory element binding transcription factor 1)
- SYTL2 (synaptotagmin like 2)
- TEDC2 (tubulin epsilon and delta complex 2)
- TGFBR3 (transforming growth factor beta receptor 3)
- THAP1 (THAP domain containing 1)
- TIGD6 (tigger transposable element derived 6)
- TMEM62 (transmembrane protein 62)
- TPST2 (tyrosylprotein sulfotransferase 2)
- UBQLN4 (ubiquilin 4)
- USP6NL (USP6 N-terminal like)
- XRCC1 (X-ray repair cross complementing 1)
- ZBTB48 (zinc finger and BTB domain containing 48)
- ZNF107 (zinc finger protein 107)
- ZNF180 (zinc finger protein 180)
- ZNF415 (zinc finger protein 415)
- ZNF574 (zinc finger protein 574)
